Kshv Mimics Next-Generation Mrna-Seq GSE79029 1
Homo sapiens, Enrichr library RNAseq Automatic GEO Signatures Human

Study: GSE79029
Set type: genes differentially expressed between conditions of a GEO RNA-seq study

Up-regulated or higher (250):
ABI3, AC010091.1, AC127070.1, AC139143.2, ACKR3, ACTL8, ADAM28, ADAMTS15, ADAMTSL4, ADARB1, ADGRF2P, ADGRF4, AEBP1, AHNAK, AHNAK2, AIG1, AMACR, ANG, ANO3, ANXA2, ANXA8L1, AP003419.11, APOBEC3G, ARPIN, ARRB1,
ATP2B4, AXIN2, B3GALT4, B3GNT8, B4GALT1, BAAT, BCL3, BICDL1, BMP4, BTG2, C11orf86, C1R, C1S, C2CD4A, C3, CA9, CADM4, CCDC80, CCN5, CD34, CD70, CD82, CDH4, CEBPD, CFH,
CITED2, CKB, CLIC3, CNBD1, COL6A3, COLEC12, CTC-484M2.1, CTD-2311M21.2, CTH, CYP26A1, CYP27C1, DCDC2, DENND2A, DEPDC7, DHRS3, DNAH11, DNASE2, DTX4, EEF1GP1, EFEMP1, EFHB, EFNA1, EFNB1, ELF3, EPSTI1,
ERBB3, ETS2, FAM241B, FGB, FHDC1, FLG, FMNL1, FN1, FOLR1, FOLR3, FRMPD3, FTH1, FTH1P23, FTH1P4, GAPDHP1, GAPDHP25, GAPDHP60, GAPDHP61, GAPDHP63, GATA3, GGT2P, GGT4P, GJA5, GNGT2, GPRC5C,
GSE1, H2AC6, HAPLN1, HEG1, HGF, HHIPL2, HS3ST3A1, HSD17B8, ID4, IFITM2, IFITM3, IGFBP1, IGFBP3, IGFBP4, IL20RB, IMPA2, IRX3, ITGB4, JCAD, KCNK2, KIAA1217, KISS1, KLF8, KLHDC7A, KLHDC9,
KRT8P14, KRT8P3, KRT8P31, KRT8P33, KRT8P34, KRT8P5, L1CAM, LBP, LGMN, LIPC, LRIG1, LRP1, LRRC32, LUM, LXN, MAGEH1, MEGF6, MFAP5, MIR1915HG, MNX1, MRLN, MSLN, MTND6P22, MTRNR2L11, MTRNR2L8,
MUC1, MYCL, MYL6B, MYO18A, NDRG1, NMB, NNMT, NTM, ODAPH, OLR1, OR2AT1P, OSBPL10, OSCAR, PAQR5, PCDH10, PDZK1IP1, PFKFB3, PHACTR1, PHKA1P1, PKMP1, PLCB2, PLEKHS1, PLXNA2, PORCN, PRKCQ,
PTH1R, PTK2B, PTPRQ, PXDNL, RAB42, RAB7B, RCOR2, RP1-95L4.4, RP11-159J3.1, RP11-234A1.1, RP11-299H22.3, RP11-371A22.1, RP11-407N17.3, RP11-425L10.1, RP11-436H11.1, RP11-941H19.1, RPL13AP7, RPL15P20, RPL23A, RPL36A-HNRNPH2, RPL36AP40, RPS10-NUDT3, RPS11P5, RPS17P5, RPS9,
RSPO3, RTL3, RUNX3, S1PR5, SAA1, SAA2, SCGB1A1, SCGB3A2, SELPLG, SEMA3F, SEPTIN6, SHANK2, SHF, SKIDA1, SLC12A3, SLC1A3, SLC23A1, SLC26A11, SLC35F3, SLC37A1, SLC38A5, SLCO1B3, SLCO1B7, SLCO2B1, SNRPN,
SORT1, SPDYE11, SPN, SPNS2, SPTLC3, SSTR1, STC2, SULT1A1, TCEAL6, TEAD2, TENM4, TFAP2A, TGFBR3, TNNC1, TNS1, TOGARAM2, TPTEP1, TRIM6-TRIM34, TUBBP10, UNC5C, VASN, VAT1, ZBED2, ZNF114, ZNF395

Down-regulated or lower (250):
ABLIM3, AC012512.1, AC068134.10, AC104651.2, ACSL5, ADAM23, ADPRH, AKAP12, AMOTL1, ANGPTL4, ANKRD18B, APBA2, ARAP3, ARFGEF3, ARMCX2, ATE1OSP, BMERB1, BMPER, C1orf21, C1orf226, C1QTNF1, C6orf141, CA12, CA3, CADPS2,
CALD1, CALHM6, CAMK4, CARD11, CCDC136, CCN2, CCN3, CCND1, CD302, CFAP91, CH17-296N19.1, CHRM3, CHST15, CHST2, CLDN2, CLGN, CLIP2, CNIH3, CNR1, COL25A1, CPM, CTNNA2, DACH2, DGKI, DMBX1,
DNER, DTNA, DUSP5, DUSP6, EBF4, EDN1, EEPD1, ELAPOR2, ELAVL2, ELOVL4, EMILIN2, ENDOD1, ENPEP, F2RL1, F2RL2, FABP4, FAM110B, FANCF, FAXC, FBLN7, FBXL7, FER1L4, FEZF1, FGF5, FMO4,
FNDC10, FOXC2, FOXN3, FSD1, GABRE, GAL3ST4, GALNT6, GAREM1, GCNT4, GCOM1, GEM, GLI2, GLI3, GNG2, GOLGA8J, GPR37, GRIA4, GRIN2B, GSPT2, HIVEP3, HSPA12A, ICA1, IGDCC4, IGSF10, IGSF3,
IL11, IL1RAPL1, INSYN2B, INTS6L, IRAK2, ITM2A, ITPRIP, JAM2, JAZF1, JPH1, KCNG3, KCNK1, KCNMB4, KCNQ3, KCNS3, KIAA1549L, KIF26B, KIF5C, KLF4, LIN28B, LONRF2, LRCH2, LRRC8C, LTBP1, LYPD6,
MAMLD1, MAP7, MAPK8IP1, MAPRE2, MCRIP2P1, MDK, MEST, MME, MMP1, MOB3B, MPP4, MSC, MUC17, MXRA5, MYO3A, MYZAP, NAP1L3, NAV2, NELL2, NETO1, NIPAL1, NLRP1, NOS1AP, NR0B1, NR2F2,
NRCAM, NRG3, NRIP3, NRK, NUP210, OLFML2B, P2RY1, PAG1, PAPPA, PAX2, PDGFB, PDLIM1, PELI2, PHLDA2, PKDCC, PKIB, PLCH1, PLCL2, PNMA2, PNMA8A, PODXL, POPDC1, POPDC3, POU4F1, PPM1E,
PPP2R2B, PREX1, PRKAR2B, PTPRO, RAB39A, RAB39B, RBP4, RETREG1, RGL1, RNF157, RP11-266K4.1, RPL23AP63, RTL1, SCG2, SDK1, SEC14L6, SEMA3A, SH2B3, SH3BP5, SHANK3, SHC3, SHH, SHISA2, SHISA3, SLC16A9,
SLC19A3, SLC22A3, SLC4A8, SMIM10L2A, SOCS2, SOX9, SPAG17, SPATA13, SPDYE10, SPEG, SPOCK1, SPRY2, SRPX, SRSF8, ST6GALNAC3, STEAP2, STK32B, STMN3, STXBP1, SUSD5, SYCP2, SYNJ2, SYT1, SYTL5, TESK2,
THBD, THBS2, TMEM200A, TNC, TRHDE, TRIM55, TRIM58, TRPA1, TRPC6, ULK2, UPK1B, UST, VANGL2, WIPF1, WNT5A, XDH, XKR6, ZCCHC24, ZNF141, ZNF185, ZNF365, ZNF569, ZNF607, ZNF804A, ZYG11A
